Organism: Homo sapiens
Source: Enrichr library LINCS L1000 Chem Pert
Set type: genes differentially expressed after treatment with a drug or compound
Resource: https://clue.io/

Up-regulated or higher (29):
- CHD5 (chromodomain helicase DNA binding protein 5)
- CYP51A1 (cytochrome P450 family 51 subfamily A member 1)
- NPAS1 (neuronal PAS domain protein 1)
- JPT2 (Jupiter microtubule associated homolog 2)
- ADA (adenosine deaminase)
- MVB12B (multivesicular body subunit 12B)
- NQO2 (N-ribosyldihydronicotinamide:quinone dehydrogenase 2)
- ARHGEF16 (Rho guanine nucleotide exchange factor 16)
- GABBR2 (gamma-aminobutyric acid type B receptor subunit 2)
- RNF34 (ring finger protein 34)
- DPT (dermatopontin)
- INVS (inversin)
- NRXN2 (neurexin 2)
- TCP11L1 (t-complex 11 like 1)
- L1CAM (L1 cell adhesion molecule)
- DENR (density regulated re-initiation and release factor)
- IL16 (interleukin 16)
- CLN5 (CLN5 lysosomal BMP synthase)
- SCYL3 (SCY1 like pseudokinase 3)
- DBH (dopamine beta-hydroxylase)
- PCMT1 (protein-L-isoaspartate (D-aspartate) O-methyltransferase)
- CA3 (carbonic anhydrase 3)
- ADRA1A (adrenoceptor alpha 1A)
- MAP2K7 (mitogen-activated protein kinase kinase 7)
- KAT8 (lysine acetyltransferase 8)
- IDUA (alpha-L-iduronidase)
- ADAP1 (ArfGAP with dual PH domains 1)
- HUS1 (HUS1 checkpoint clamp component)
- AK2 (adenylate kinase 2)

Down-regulated or lower (15):
- ANXA11 (annexin A11)
- ARL4C (ARF like GTPase 4C)
- BAX (BCL2 associated X, apoptosis regulator)
- CACYBP (calcyclin binding protein)
- CALML5 (calmodulin like 5)
- CASP7 (caspase 7)
- CD84 (CD84 molecule)
- DDX19A (DEAD-box helicase 19A)
- FBXO38 (F-box protein 38)
- HMBS (hydroxymethylbilane synthase)
- INPP1 (inositol polyphosphate-1-phosphatase)
- PIN1 (peptidylprolyl cis/trans isomerase, NIMA-interacting 1)
- PRDM2 (PR/SET domain 2)
- SMARCA4 (SWI/SNF related BAF chromatin remodeling complex subunit ATPase 4)
- ZNF862 (zinc finger protein 862)

Gene set: CPC009 VCAP 24H-BRD-A17718497-10.0
